Organism: Homo sapiens
Source: Harmonizome dataset Tahoe Therapeutics Tahoe 100M Perturbation Atlas
Set type: drug perturbation
Association: gene-drug perturbation associations by differential expression of gene following drug perturbation
Measurement: gene expression by RNA-seq

Increased expression (100):
EZR, HSP90AB1, PPP1R15A, EEF2, DSPP, KDM3A, HNRNPA2B1, FLNA, FXR1, ACTN4, HSPA5, RBM39, KRT18, HSPA8, UBC, HNRNPU, SLC2A3, RAB1A, PKM, NPM1, MATR3, PTMA, CALM2, EPCAM, YAP1,
RPL3, ERO1A, CCND1, NCKAP1, KMT2E, DYRK1A, IFRD1, RPL4, EIF4A2, TPM4, B4GALT5, XPO1, MYH9, TRA2A, ESYT2, SEMA3B, H1-0, MARCHF6, PTPRJ, YWHAZ, HSP90AA1, AHNAK, SLC2A1, PLEC, UBR5,
CTNNB1, TPM3, CEMIP, ELF3, STT3B, HNRNPDL, RALY, SRRM2, MKLN1, HMGB2, PCBP2, MKRN1, DHFR, APLP2, NCOA3, HLA-A, DDIT4, PICALM, DDX3X, HSP90B1, RHEB, YWHAQ, CALR, SPTBN1, NPTN,
PAPOLA, CTNNA1, EIF4G2, MYO10, TFRC, RAD21, HNRNPH1, KIF5B, TBL1XR1, MYO5B, APP, ANP32A, HNRNPA1, YBX1, GPRC5A, EWSR1, HBP1, PPP1CB, DNAJC5, EMP1, CLIP2, PGK1, RACK1, YWHAG, PDIA3

Decreased expression (100):
FTL, TMSB10, CDC42BPA, DCBLD2, CPEB4, IMMP2L, RPL35A, RPL37A, MAML2, BPTF, BCL2L1, RPS6, EGR1, SNTB1, SMURF2, NCEH1, SLC20A2, RPL19, LOC102724023, ATP5F1E, STAT1, RPL31, GAPDH, RIGI, ANKRD12,
SBF2, ZNFX1, NF1, BRAF, NEBL, ITFG1, TGFA, MX2, NHSL1, SLC38A2, BCAS3, VPS13B, PMEPA1, VTI1A, EIF5B, RPLP1, CD55, NFAT5, EHBP1, TASOR2, NRP1, ETV6, PLSCR1, BIRC6, COG5,
GMDS, CADPS, RPLP2, ROCK2, TAS2R14, PATJ, PTPRK, SMC4, RPL12, HM13, RPS5, IER3, RASA2, RPL9, RPS19, MBD5, PTEN, ID1, CMSS1, ASPH, RPL35, SETX, RPL34, CUX1, EIF2S2,
DLG1, ADNP, PHF14, SERPINB1, TMEM87A, GULP1, MAP1LC3B, UBE2E2, THSD4, CLDN4, SPIDR, RUNX1, IFITM3, EXOC4, RAB22A, JMJD1C, MAP3K13, ATG7, NIPBL, GOSR1, PSMA7, PITPNC1, RPL26, SLC38A1, HDAC9

Gene set: Imiquimod (hydrochloride)_SW1417
Imiquimod (hydrochloride) perturbation in SW1417 cell line (Tahoe Therapeutics)
